Gallic acid (hydrate)_NCI-H2030
Homo sapiens, Harmonizome dataset Tahoe Therapeutics Tahoe 100M Perturbation Atlas

Gallic acid (hydrate) perturbation in NCI-H2030 cell line (Tahoe Therapeutics)

Set type: drug perturbation
Association: gene-drug perturbation associations by differential expression of gene following drug perturbation
Measurement: gene expression by RNA-seq

Increased expression (100):
- HSP90AA1 (heat shock protein 90 alpha family class A member 1)
- HSP90AB1 (heat shock protein 90 alpha family class B member 1)
- HSPA5 (heat shock protein family A (Hsp70) member 5)
- HSP90B1 (heat shock protein 90 beta family member 1)
- VIM (vimentin)
- PLOD2 (procollagen-lysine,2-oxoglutarate 5-dioxygenase 2)
- KTN1 (kinectin 1)
- FTL (ferritin light chain)
- GAPDH (glyceraldehyde-3-phosphate dehydrogenase)
- IGFBP3 (insulin like growth factor binding protein 3)
- NFAT5 (nuclear factor of activated T cells 5)
- PDIA3 (protein disulfide isomerase family A member 3)
- RPL23 (ribosomal protein L23)
- KIF5B (kinesin family member 5B)
- EIF1 (eukaryotic translation initiation factor 1)
- WAC (WW domain containing adaptor with coiled-coil)
- ZSWIM6 (zinc finger SWIM-type containing 6)
- ENO1 (enolase 1)
- ZFAND3 (zinc finger AN1-type containing 3)
- AKAP12 (A-kinase anchoring protein 12)
- ARIH1 (ariadne RBR E3 ubiquitin protein ligase 1)
- GPRC5A (G protein-coupled receptor class C group 5 member A)
- S100A6 (S100 calcium binding protein A6)
- RPS8 (ribosomal protein S8)
- DYNC1H1 (dynein cytoplasmic 1 heavy chain 1)
- CRIM1 (cysteine rich transmembrane BMP regulator 1)
- S100A10 (S100 calcium binding protein A10)
- UGCG (UDP-glucose ceramide glucosyltransferase)
- GBE1 (1,4-alpha-glucan branching enzyme 1)
- CXCL8 (C-X-C motif chemokine ligand 8)
- HSPD1 (heat shock protein family D (Hsp60) member 1)
- RPLP1 (ribosomal protein lateral stalk subunit P1)
- ASPH (aspartate beta-hydroxylase)
- RNF145 (ring finger protein 145)
- HNRNPU (heterogeneous nuclear ribonucleoprotein U)
- YWHAZ (tyrosine 3-monooxygenase/tryptophan 5-monooxygenase activation protein zeta)
- FOXO3 (forkhead box O3)
- CSNK1A1 (casein kinase 1 alpha 1)
- GOLGA4 (golgin A4)
- PTPRJ (protein tyrosine phosphatase receptor type J)
- HNRNPR (heterogeneous nuclear ribonucleoprotein R)
- UAP1 (UDP-N-acetylglucosamine pyrophosphorylase 1)
- RPS6 (ribosomal protein S6)
- PDIA6 (protein disulfide isomerase family A member 6)
- LGALS1 (galectin 1)
- SAMD4A (sterile alpha motif domain containing 4A)
- PUM2 (pumilio RNA binding family member 2)
- FTH1 (ferritin heavy chain 1)
- ITCH (itchy E3 ubiquitin protein ligase)
- TRA2A (transformer 2 alpha homolog)
- SMURF2 (SMAD specific E3 ubiquitin protein ligase 2)
- HIVEP2 (HIVEP zinc finger 2)
- HELZ (helicase with zinc finger)
- MLLT10 (MLLT10 histone lysine methyltransferase DOT1L cofactor)
- CALM1 (calmodulin 1)
- EIF3A (eukaryotic translation initiation factor 3 subunit A)
- COXFA4L3 (cytochrome c oxidase associated subunit FA4L3)
- LDHA (lactate dehydrogenase A)
- TOP1 (DNA topoisomerase I)
- CCPG1 (cell cycle progression 1)
- ASH1L (ASH1 like histone lysine methyltransferase)
- TPD52 (tumor protein D52)
- S100A9 (S100 calcium binding protein A9)
- RPS17 (ribosomal protein S17)
- TPM3 (tropomyosin 3)
- TRIO (trio Rho guanine nucleotide exchange factor)
- COPA (coat protein complex I subunit alpha)
- HERC4 (HECT and RLD domain containing E3 ubiquitin protein ligase 4)
- TAX1BP1 (Tax1 binding protein 1)
- EEF2 (eukaryotic translation elongation factor 2)
- PPP6R3 (protein phosphatase 6 regulatory subunit 3)
- RPS25 (ribosomal protein S25)
- CTBP2 (C-terminal binding protein 2)
- PUM1 (pumilio RNA binding family member 1)
- BIRC6 (baculoviral IAP repeat containing 6)
- APLP2 (amyloid beta precursor like protein 2)
- PRELID2 (PRELI domain containing 2)
- BIRC3 (baculoviral IAP repeat containing 3)
- CAVIN1 (caveolae associated protein 1)
- CDC73 (cell division cycle 73)
- SREK1 (splicing regulatory glutamic acid and lysine rich protein 1)
- PAFAH1B1 (platelet activating factor acetylhydrolase 1b regulatory subunit 1)
- MACF1 (microtubule actin crosslinking factor 1)
- PMEPA1 (prostate transmembrane protein, androgen induced 1)
- ZFR (zinc finger RNA binding protein)
- BDP1 (BDP1 general transcription factor IIIB subunit)
- HNRNPM (heterogeneous nuclear ribonucleoprotein M)
- TPR (translocated promoter region, nuclear basket protein)
- NAP1L1 (nucleosome assembly protein 1 like 1)
- RPS29 (ribosomal protein S29)
- NEDD4L (NEDD4 like E3 ubiquitin protein ligase)
- BAIAP2L1 (BAR/IMD domain containing adaptor protein 2 like 1)
- RPS20 (ribosomal protein S20)
- CNOT1 (CCR4-NOT transcription complex subunit 1)
- ELL2 (elongation factor for RNA polymerase II 2)
- CLU (clusterin)
- DIP2B (DIP2 acetate--CoA ligase B (putative))
- RAB18 (RAB18, member RAS oncogene family)
- KIF13A (kinesin family member 13A)
- CTNNA1 (catenin alpha 1)

Decreased expression (100):
- GRAMD1B (GRAM domain containing 1B)
- IGF2 (insulin like growth factor 2)
- TXNRD1 (thioredoxin reductase 1)
- THSD4 (thrombospondin type 1 domain containing 4)
- MT2A (metallothionein 2A)
- ROBO2 (roundabout guidance receptor 2)
- TM4SF1 (transmembrane 4 L six family member 1)
- PITPNC1 (phosphatidylinositol transfer protein cytoplasmic 1)
- BICC1 (BicC family RNA binding protein 1)
- PDE4D (phosphodiesterase 4D)
- OSMR (oncostatin M receptor)
- TMSB10 (thymosin beta 10)
- CYP1B1 (cytochrome P450 family 1 subfamily B member 1)
- CMIP (c-Maf inducing protein)
- HDAC9 (histone deacetylase 9)
- DGKD (diacylglycerol kinase delta)
- EGR1 (early growth response 1)
- MTHFD1L (methylenetetrahydrofolate dehydrogenase (NADP+ dependent) 1 like)
- AP2B1 (adaptor related protein complex 2 subunit beta 1)
- MCL1 (MCL1 apoptosis regulator, BCL2 family member)
- SLC2A3 (solute carrier family 2 member 3)
- PYGL (glycogen phosphorylase L)
- TTC28 (tetratricopeptide repeat domain 28)
- BABAM2 (BRISC and BRCA1 A complex member 2)
- DOCK4 (dedicator of cytokinesis 4)
- NAMPT (nicotinamide phosphoribosyltransferase)
- RTN4 (reticulon 4)
- ACTN1 (actinin alpha 1)
- CSGALNACT1 (chondroitin sulfate N-acetylgalactosaminyltransferase 1)
- GLIS3 (GLIS family zinc finger 3)
- ZBTB20 (zinc finger and BTB domain containing 20)
- PTP4A1 (protein tyrosine phosphatase 4A1)
- KLF6 (KLF transcription factor 6)
- ITFG1 (integrin alpha FG-GAP repeat containing 1)
- SLC7A11 (solute carrier family 7 member 11)
- TFPI (tissue factor pathway inhibitor)
- SMAD3 (SMAD family member 3)
- RPS21 (ribosomal protein S21)
- NPC1 (NPC intracellular cholesterol transporter 1)
- DENND4A (DENN domain containing 4A)
- TFPI2 (tissue factor pathway inhibitor 2)
- MAML3 (mastermind like transcriptional coactivator 3)
- SCD (stearoyl-CoA desaturase)
- ZFHX3 (zinc finger homeobox 3)
- PPP1R10 (protein phosphatase 1 regulatory subunit 10)
- RFWD3 (ring finger and WD repeat domain 3)
- AK1 (adenylate kinase 1)
- IGFBP4 (insulin like growth factor binding protein 4)
- DOCK5 (dedicator of cytokinesis 5)
- NAV3 (neuron navigator 3)
- IGF1R (insulin like growth factor 1 receptor)
- SEMA4B (semaphorin 4B)
- SEMA3A (semaphorin 3A)
- SHANK2 (SH3 and multiple ankyrin repeat domains 2)
- ZMYND8 (zinc finger MYND-type containing 8)
- RPS2 (ribosomal protein S2)
- ETS1 (ETS proto-oncogene 1, transcription factor)
- NTN4 (netrin 4)
- NQO1 (NAD(P)H quinone dehydrogenase 1)
- ATP5F1B (ATP synthase F1 subunit beta)
- TBC1D5 (TBC1 domain family member 5)
- KLF7 (KLF transcription factor 7)
- MAP3K2 (mitogen-activated protein kinase kinase kinase 2)
- RIN2 (Ras and Rab interactor 2)
- EFNA5 (ephrin A5)
- SOX4 (SRY-box transcription factor 4)
- LAMB1 (laminin subunit beta 1)
- FLNB (filamin B)
- LMNA (lamin A/C)
- FOXP1 (forkhead box P1)
- SIPA1L1 (signal induced proliferation associated 1 like 1)
- CLTC (clathrin heavy chain)
- DDX5 (DEAD-box helicase 5)
- EGFR (epidermal growth factor receptor)
- NRG1 (neuregulin 1)
- NSUN6 (NOP2/Sun RNA methyltransferase 6)
- ATG7 (autophagy related 7)
- ANKRD28 (ankyrin repeat domain 28)
- PTPN12 (protein tyrosine phosphatase non-receptor type 12)
- NCOA7 (nuclear receptor coactivator 7)
- PDE8A (phosphodiesterase 8A)
- SP3 (Sp3 transcription factor)
- UQCRB (ubiquinol-cytochrome c reductase binding protein)
- MSRB3 (methionine sulfoxide reductase B3)
- NSMCE2 (NSE2 SUMO ligase component of SMC5/6 complex)
- CBX5 (chromobox 5)
- FLNA (filamin A)
- FLOT1 (flotillin 1)
- STC1 (stanniocalcin 1)
- NSRP1 (nuclear speckle splicing regulatory protein 1)
- NUCKS1 (nuclear casein kinase and cyclin dependent kinase substrate 1)
- ACACA (acetyl-CoA carboxylase alpha)
- KIFC3 (kinesin family member C3)
- MKI67 (marker of proliferation Ki-67)
- DENND1A (DENN domain containing 1A)
- ABCC3 (ATP binding cassette subfamily C member 3)
- FDPS (farnesyl diphosphate synthase)
- NABP1 (nucleic acid binding protein 1)
- PM20D1 (peptidase M20 domain containing 1)
- NCEH1 (neutral cholesterol ester hydrolase 1)
